Gene set: BRD-K10705233_GW405833 hydrochloride_SW620_6.0_h_40.0_um
Species: Homo sapiens
Database: Harmonizome dataset LINCS L1000 CMAP Signatures of Differentially Expressed Genes for Small Molecules
Set type: small molecule perturbation
Association: gene-small molecule associations by differential expression of gene following small molecule perturbation
Measurement: gene expression by L1000 assay

Increased expression (55):
ATF3 DDIT3 TPD52L1 PHLDA2 MCL1 PDK4 ASNS IGFBP6 FHL2 RND3 TMEM47 SLC7A11 1060P11.3 ISG20 TARS1 ANXA1 PSAT1 CPA3 CEBPB LDLR IRF6 EZR CD55 CFH ARHGEF2
MAP7 FOSL1 NUPR1 NID2 ATF4 THBS1 XPOT ATF5 CHAC1 NNMT PERP NEAT1 CCN2 BHLHE41 SHMT2 SQSTM1 RBM3 FBN1 HERPUD1 PHGDH PPBP SLC38A2 KRT6B SLC3A2 DDIT4
SFN ABCA8 TXNIP INHBE HMOX1

Decreased expression (30):
ABCF1, AFP, ALB, ANKRD46, BIRC5, CALM3, CCL4, CDC25A, CDC42EP3, CES1, CKB, CTPS1, CTSH, DNAJB1, ENC1, ID4, JAG1, MEIS2, MSLN, PCP4, PGAM1, PLK1, RAP2C, RPIA, TGM2,
TNFSF10, TRIB2, UBE3C, VPS28, WT1
